Gemcitabine_COLO 205
Homo sapiens, Harmonizome dataset Tahoe Therapeutics Tahoe 100M Perturbation Atlas

Gemcitabine perturbation in COLO 205 cell line (Tahoe Therapeutics)

Set type: drug perturbation
Association: gene-drug perturbation associations by differential expression of gene following drug perturbation
Measurement: gene expression by RNA-seq

Increased expression (100):
- LMO7 (LIM domain 7)
- EXT1 (exostosin glycosyltransferase 1)
- INTS6 (integrator complex subunit 6)
- SMAD3 (SMAD family member 3)
- GCLC (glutamate-cysteine ligase catalytic subunit)
- CYP3A5 (cytochrome P450 family 3 subfamily A member 5)
- DNAJC15 (DnaJ heat shock protein family (Hsp40) member C15)
- AKAP13 (A-kinase anchoring protein 13)
- SPTBN1 (spectrin beta, non-erythrocytic 1)
- MYO1E (myosin IE)
- ANXA2 (annexin A2)
- LCN2 (lipocalin 2)
- CTNNA1 (catenin alpha 1)
- HSP90AA1 (heat shock protein 90 alpha family class A member 1)
- HNRNPA2B1 (heterogeneous nuclear ribonucleoprotein A2/B1)
- LPP (LIM domain containing preferred translocation partner in lipoma)
- ZSWIM6 (zinc finger SWIM-type containing 6)
- HSP90AB1 (heat shock protein 90 alpha family class B member 1)
- B2M (beta-2-microglobulin)
- EFNB2 (ephrin B2)
- KYNU (kynureninase)
- ASPH (aspartate beta-hydroxylase)
- ERN1 (endoplasmic reticulum to nucleus signaling 1)
- GULP1 (GULP PTB domain containing engulfment adaptor 1)
- DST (dystonin)
- PKM (pyruvate kinase M1/2)
- PLSCR2 (phospholipid scramblase 2)
- CXCL8 (C-X-C motif chemokine ligand 8)
- LRCH1 (leucine rich repeats and calponin homology domain containing 1)
- DNAJC3 (DnaJ heat shock protein family (Hsp40) member C3)
- TJP1 (tight junction protein 1)
- TXNRD1 (thioredoxin reductase 1)
- PPP1R15A (protein phosphatase 1 regulatory subunit 15A)
- NFAT5 (nuclear factor of activated T cells 5)
- HKDC1 (hexokinase domain containing 1)
- CATSPERB (catsper channel auxiliary subunit beta)
- APLP2 (amyloid beta precursor like protein 2)
- RNF213 (ring finger protein 213)
- HIVEP2 (HIVEP zinc finger 2)
- MAP7 (microtubule associated protein 7)
- SIK3 (SIK family kinase 3)
- MCU (mitochondrial calcium uniporter)
- DSPP (dentin sialophosphoprotein)
- FNDC3B (fibronectin type III domain containing 3B)
- SHB (SH2 domain containing adaptor protein B)
- ARIH1 (ariadne RBR E3 ubiquitin protein ligase 1)
- RFFL (ring finger and FYVE like domain containing E3 ubiquitin protein ligase)
- ITGA2 (integrin subunit alpha 2)
- SLC2A1 (solute carrier family 2 member 1)
- IFI6 (interferon alpha inducible protein 6)
- MAN1A1 (mannosidase alpha class 1A member 1)
- FAT1 (FAT atypical cadherin 1)
- SIPA1L2 (signal induced proliferation associated 1 like 2)
- LHFPL2 (LHFPL tetraspan subfamily member 2)
- MYO5B (myosin VB)
- ELOF1 (elongation factor 1)
- FNIP2 (folliculin interacting protein 2)
- EREG (epiregulin)
- CANX (calnexin)
- HUWE1 (HECT, UBA and WWE domain containing E3 ubiquitin protein ligase 1)
- SEPTIN9 (septin 9)
- DIP2B (DIP2 acetate--CoA ligase B (putative))
- CRIM1 (cysteine rich transmembrane BMP regulator 1)
- CTNNB1 (catenin beta 1)
- YAP1 (Yes1 associated transcriptional regulator)
- ANKRD10 (ankyrin repeat domain 10)
- PARP14 (poly(ADP-ribose) polymerase family member 14)
- BAIAP2L1 (BAR/IMD domain containing adaptor protein 2 like 1)
- PDZD8 (PDZ domain containing 8)
- LAMA4 (laminin subunit alpha 4)
- IFNGR1 (interferon gamma receptor 1)
- DCBLD2 (discoidin, CUB and LCCL domain containing 2)
- MYOF (myoferlin)
- TMTC2 (transmembrane O-mannosyltransferase targeting cadherins 2)
- IMMP2L (inner mitochondrial membrane peptidase subunit 2)
- BAZ1A (bromodomain adjacent to zinc finger domain 1A)
- NEDD4L (NEDD4 like E3 ubiquitin protein ligase)
- TNFRSF10B (TNF receptor superfamily member 10b)
- MPRIP (myosin phosphatase Rho interacting protein)
- SOD2 (superoxide dismutase 2)
- CTBP2 (C-terminal binding protein 2)
- DNAJA1 (DnaJ heat shock protein family (Hsp40) member A1)
- BIRC3 (baculoviral IAP repeat containing 3)
- NABP1 (nucleic acid binding protein 1)
- TM4SF19 (transmembrane 4 L six family member 19)
- LAMB3 (laminin subunit beta 3)
- SLC39A11 (solute carrier family 39 member 11)
- DSCAM (DS cell adhesion molecule)
- KLF5 (KLF transcription factor 5)
- DIAPH1 (diaphanous related formin 1)
- YWHAZ (tyrosine 3-monooxygenase/tryptophan 5-monooxygenase activation protein zeta)
- ARHGAP26 (Rho GTPase activating protein 26)
- TOP1 (DNA topoisomerase I)
- ZBTB20 (zinc finger and BTB domain containing 20)
- CD44 (CD44 molecule (IN blood group))
- PDIA3 (protein disulfide isomerase family A member 3)
- B4GALT5 (beta-1,4-galactosyltransferase 5)
- EXOC4 (exocyst complex component 4)
- LDHA (lactate dehydrogenase A)
- CDH17 (cadherin 17)

Decreased expression (100):
- ZMYND8 (zinc finger MYND-type containing 8)
- NDRG1 (N-myc downstream regulated 1)
- PTMA (prothymosin alpha)
- EPSTI1 (epithelial stromal interaction 1)
- TXNIP (thioredoxin interacting protein)
- LYZ (lysozyme)
- NPSR1 (neuropeptide S receptor 1)
- EGR1 (early growth response 1)
- H1-0 (H1.0 linker histone)
- N4BP2L2 (NEDD4 binding protein 2 like 2)
- LOC102724023 (glutamine amidotransferase class 1 domain containing 3B)
- PLA2G2A (phospholipase A2 group IIA)
- PARP4 (poly(ADP-ribose) polymerase family member 4)
- WDR45B (WD repeat domain 45B)
- SYNE2 (spectrin repeat containing nuclear envelope protein 2)
- IGFBP3 (insulin like growth factor binding protein 3)
- NT5C3A (5'-nucleotidase, cytosolic IIIA)
- RHOBTB3 (Rho related BTB domain containing 3)
- TPT1 (tumor protein, translationally-controlled 1)
- HLA-B (major histocompatibility complex, class I, B)
- CHST11 (carbohydrate sulfotransferase 11)
- XAF1 (XIAP associated factor 1)
- STS (steroid sulfatase)
- MPHOSPH8 (M-phase phosphoprotein 8)
- ATP2C2 (ATPase secretory pathway Ca2+ transporting 2)
- PATJ (PATJ crumbs cell polarity complex component)
- ZKSCAN1 (zinc finger with KRAB and SCAN domains 1)
- STAT1 (signal transducer and activator of transcription 1)
- RPL35A (ribosomal protein L35a)
- CCNL1 (cyclin L1)
- NKD1 (NKD inhibitor of Wnt signaling pathway 1)
- ZFP36L1 (ZFP36 like 1 zinc finger CCCH-type)
- SCD (stearoyl-CoA desaturase)
- RNF149 (ring finger protein 149)
- RBM39 (RNA binding motif protein 39)
- PMP22 (peripheral myelin protein 22)
- SREBF2 (sterol regulatory element binding transcription factor 2)
- PCK1 (phosphoenolpyruvate carboxykinase 1)
- P4HA1 (prolyl 4-hydroxylase subunit alpha 1)
- RABGAP1L (RAB GTPase activating protein 1 like)
- ELF3 (E74 like ETS transcription factor 3)
- PLSCR1 (phospholipid scramblase 1)
- SPATA13 (spermatogenesis associated 13)
- RBPJ (recombination signal binding protein for immunoglobulin kappa J region)
- TNS4 (tensin 4)
- KLF6 (KLF transcription factor 6)
- RAB11FIP1 (RAB11 family interacting protein 1)
- TMEM62 (transmembrane protein 62)
- EFHD2 (EF-hand domain family member D2)
- ZDHHC20 (zDHHC palmitoyltransferase 20)
- NUCKS1 (nuclear casein kinase and cyclin dependent kinase substrate 1)
- SCARB1 (scavenger receptor class B member 1)
- MACC1 (MET transcriptional regulator MACC1)
- RPL34 (ribosomal protein L34)
- CSTB (cystatin B)
- KLHL24 (kelch like family member 24)
- DYNC2I1 (dynein 2 intermediate chain 1)
- PTEN (phosphatase and tensin homolog)
- IL20RA (interleukin 20 receptor subunit alpha)
- S100A6 (S100 calcium binding protein A6)
- SSH2 (slingshot protein phosphatase 2)
- UBR2 (ubiquitin protein ligase E3 component n-recognin 2)
- GCC2 (GRIP and coiled-coil domain containing 2)
- TAOK3 (TAO kinase 3)
- GNPDA1 (glucosamine-6-phosphate deaminase 1)
- SLC12A2 (solute carrier family 12 member 2)
- NPEPPS (aminopeptidase puromycin sensitive)
- S100A9 (S100 calcium binding protein A9)
- MAP3K20 (mitogen-activated protein kinase kinase kinase 20)
- STAT3 (signal transducer and activator of transcription 3)
- APOL6 (apolipoprotein L6)
- PRKCA (protein kinase C alpha)
- NEDD9 (neural precursor cell expressed, developmentally down-regulated 9)
- GOLPH3L (golgi phosphoprotein 3 like)
- TM4SF1 (transmembrane 4 L six family member 1)
- ANXA3 (annexin A3)
- NCOR1 (nuclear receptor corepressor 1)
- GRK3 (G protein-coupled receptor kinase 3)
- ANKHD1 (ankyrin repeat and KH domain containing 1)
- RBCK1 (RANBP2-type and C3HC4-type zinc finger containing 1)
- TMSB10 (thymosin beta 10)
- CPEB4 (cytoplasmic polyadenylation element binding protein 4)
- ETS2 (ETS proto-oncogene 2, transcription factor)
- ACTN4 (actinin alpha 4)
- ALPK1 (alpha kinase 1)
- EGLN3 (egl-9 family hypoxia inducible factor 3)
- CTSD (cathepsin D)
- H3-3B (H3.3 histone B)
- LY6E (lymphocyte antigen 6 family member E)
- TPM4 (tropomyosin 4)
- ASH1L (ASH1 like histone lysine methyltransferase)
- SMAP2 (small ArfGAP2)
- UBC (ubiquitin C)
- SLC38A1 (solute carrier family 38 member 1)
- GGNBP2 (gametogenetin binding protein 2)
- VEGFA (vascular endothelial growth factor A)
- ATF4 (activating transcription factor 4)
- CEP95 (centrosomal protein 95)
- NKTR (natural killer cell triggering receptor)
- BACE2 (beta-secretase 2)
